# Huntingtin Stalls Ribosomes Represses GSE146673 2

Organism: Mus musculus
Source: Enrichr library RNAseq Automatic GEO Signatures Mouse
Set type: genes differentially expressed between conditions of a GEO RNA-seq study

Up-regulated or higher (250):
1700084J12Rik, 2210418O10Rik, Abca5, Ackr3, Adam8, Adcy3, Adgrg2, Adgrg6, Aebp1, Aldh2, Ampd3, Ano5, Ap1g2, Arhgap28, Arhgap29, Arhgap36, Arhgdib, Armcx2, Arxes2, Bnc1, BC034090, Bgn, Bhlhb9, Bicc1, Blvra,
C1qtnf1, Ca12, Cacna1g, Camk1d, Capn6, Card10, Castor1, Cat, Cavin2, Ccl5, Ccl9, Ccser1, Cd302, Cd59b, Cdc14b, Cdkn2c, Celf4, Cfap20dc, Cgas, Cgref1, Clec14a, Cmah, Cmtm7, Col1a2, Col5a2,
Col6a1, Col6a2, Copz2, Csgalnact1, Cthrc1, Ctsh, D2hgdh, Dcn, Ddr2, Dnajc15, Dnm1, Dtd1, Ece1, Eda, Emb, Emilin1, Emilin2, Enpp1, Eps8l2, Ereg, Evc, Evc2, Exoc3l4, Fam114a1, Fam20a,
Fam3c, Fbln1, Fbln2, Fgf7, Fignl2, Fmn1, Fnbp1, Galnt13, Gask1b, Gfpt2, Glipr1, Gm11222, Gm12384, Gm13456, Gm14296, Gm15501, Gm2a, Gm4366, Gm8399, Gm8719, Gm9625, Gm9847, Grb10, Gypc, Helz2,
Hic1, Hnf1b, Ifit3b, Igfbp6, Il11ra2, Il11ra3, Il13ra1, Il1r1, Irf5, Irx2, Irx3, Isg20, Itgb7, Itih2, Itpkb, Itpripl2, Kcnk5, Kpna2rt, Lamtor3l, Lgals3, Lgals8, Lox, Loxl4, Lpcat2, Ltbr,
Ly6e, Mcf2l, Mecom, Medag, Mest, Mfap5, Micu1, Mlkl, Mme, Mmp2, Mocs2, Mpg, Myo1b, Naaa, Ndufs5, Neurl1a, Nfatc1, Nhsl3, Nid2, Nopchap1, Npepl1, Oasl1, Ogn, Osbpl10, P4ha2,
Pax9, Pcx, Pdgfra, Pdk1, Pdlim4, Pear1, Pgap2, Pgpep1, Phyh, Pkn3, Plekhb2, Plekhh2, Pkd2, Procr, Pros1, Psd4, Psme2, Pstpip1, Tep1, Ptges, Ptgr2, Ptn, Ptpre, Ptx3, Qng1,
Qsox1, Raet1e, Rigi, Ripk3, Rpl17-ps5, Rxra, S100a1, S100a16, S1pr3, Sack1h, Sardh, Sash1, Sbsn, Scarf2, Sdr39u1, Sema3c, Sema3e, Sh2d4a, Sh3kbp1, Shroom1, Sim2, Sipa1, Six2, Slc35d2, Slc43a3,
Slc45a3, Slc75a1, Smurf2, Snai2, Sox13, Spaar, Sptbn1, Srgap1, Srgap3, Srpx2, Stat2, Stat5a, Stat6, Steap3, Sulf1, Svep1, Syk, Tanc2, Tapbp, Tcfl5, Tdrd7, Tdrkh, Tgfbi, Tgfbr2, Tgfbr3,
Thbd, Thsd7a, Tinagl1, Tmc6, Tmem37, Tnfaip2, Tnfrsf1b, Traf1, Trim25, Trim56, Tuba4a, Ubb-ps, Ucp2, Ugt1a7c, Vcp-rs, Vegfc, Vegfd, Vill, Wnt10a, Wnt6, Xlr, Zc3hav1, Zfp182, Zic1, Zic4

Down-regulated or lower (250):
Mid1, Stmn2, Plin2, Wnt4, Ntn4, Otx1, Rab3ip, Dok7, Uchl1, Atp6v0e2, Areg, Nrarp, Tspan2, Swap70, Dock8, Bace1, Pacs2, Epb41l4a, Flt4, Alkal1, Adamtsl3, Apcdd1, Rps19-ps6, Asxl3, Cd34,
Dchs1, Bambi, Agrn, Mfsd2a, Cldn12, Sox6, Prdm8, Dock3, Nrp2, Dkk2, Slc22a23, Kcnq5, B4gat1, Flt1, Pdgfrl, Insyn1, Pkp2, Cfl2, Mcam, Bex1, Pdgfb, Sall1, Otud7a, Gpsm1, Gm6356,
Cdh2, Rps2-ps13, Dysf, Arhgap24, Tsc22d1, Nup210, Cacna1a, Bpgm, Camk2n1, Dipk2a, Msi2, Celsr2, Cp, Kif5c, Kcnf1, Man1a, Tubb2b, Lrp2, Chst3, Gm28438, Adgra2, Ezr, Tbx20, Cdx2, Sprr2k,
Tjp2, Fmnl1, Rps18-ps6, Kpna2, Tmem185b, Ccnd2, Elavl2, Lhx2, Fez1, Plag1, Atrnl1, Itga7, Lpar6, Sorbs2, Hs2st1, Mfap3l, Tmsb4x, Amd2, Tspan15, Osbpl3, Hspb1, Htr1b, Ust, Lhx1, Bcl2,
Lonrf3, Srsf3-ps, Chst1, Nes, Kcnip1, Zic5, Gper1, Osgin1, Cnn3, Pou3f3, Slco5a1, Lypd6, Map1b, Rpl35a-ps6, Snrpn, Pea15a, Cadm1, Dclk2, Tes, Grik5, Gm10263, B3gnt5, Itga3, Trim46, Dmrt3,
Nupr1, Trpa1, Ndn, Acta2, Sh3bgrl2, Khdrbs3, Arnt2, Rims2, Fhod3, Rab31, Hunk, Slc1a5, Cystm1, Pax6, Lurap1l, Pls3, Dmrta2, Sox2, Prkar2b, Csdc2, Rpl35a-ps4, Gpm6b, Creld1, Fhl1, Tfap2a,
Rgl1, Reep2, Edn1, Sox11, Tmem47, Ccser2, Dpysl3, Scrn1, Rpl35a-ps2, mt-Nd1, Prdm16, Galc, Ppp1r9a, Casq1, Lratd2, Ctnnbip1, Pcdh18, Adamts9, Nr2f1, Adss1, Nhsl1, Dtx4, Htt, Snn, Slitrk5,
Plcb4, Nbeal2, Eml5, Tenm3, Sipa1l1, Rpl35a-ps3, BC002163, Perp, Podxl, Pcdh7, Zfp422, Gm8276, Hs6st1, Col18a1, Crabp1, Cers4, Zbtb18, Galnt17, Adam15, Pde3b, Isyna1, Etl4, Alcam, Scara3, Sall3,
Rgs16, Iqgap2, Vcan, Cbln1, Ston2, AI661453, Elmod1, Patz1, mt-Nd2, Dusp18, C1ql1, Cdh26, Lmo4, Gm10243, Fblim1, Cracd, Tm4sf1, Zdhhc16, Zfp462, Tln2, Gpc6, Pdpn, Ptprb, Nherf1, Ptprk,
Hook1, P2ry2, Tmem171, Cavin3, Cd151, Nbea, Prxl2a, Pax2, Chd7, Col4a6, Bag2, Inhbb, Dennd2a, Hr, Bhlhe41, Nectin3, Zfhx4, Vcam1, Gli2, Slc38a1, Col11a1, Csrp1, Plxnd1, Sema5b, Cdc42ep3

Study: GSE146673
